Progesterone Foxo1-Dependent Decidualized Endometrial GSE94036 2
Homo sapiens, Enrichr library RNAseq Automatic GEO Signatures Human

Study: GSE94036
Set type: genes differentially expressed between conditions of a GEO RNA-seq study

Up-regulated or higher (250):
SH3BP5 MYOCD SDF4 WNT4 RASL10B PDGFRA OTULINL SLC2A10 KCNE4 AHCY IL15 LMAN2 RHEB PISD METRNL SIL1 PEMT AVPI1 FKBP10 CTSB COLEC12 TSKU LDLR FXYD5 HSD11B1
MGST1 SGCB PLEKHG3 ADARB1 SRGN EOGT KLHL13 CTSL THSD7A PAWR GALNT2 CHD9 PPIB GLB1 CLDND1 LPAR1 BASP1 STAT5B PGRMC2 ADAMTSL4 PWWP3B FOSL2 CRTC3 SIAH2 ACER3
TRPC4 PARM1 GAS1 SSR1 GPX7 HSPA2 PDE7B CD302 HACD1 MCC NFIL3 ECPAS IMPA2 ANKRD33B CD83 SLC39A6 MMRN1 PRL SLC10A3 TBL1X TCEAL4 GARNL3 TIPARP NAGLU FBN1
KCNJ8 KCTD7 PDE8A RASD1 CD248 TENT5A RNF182 ERVMER34-1 MORF4L2 FKBP11 CHST2 UGP2 IGF1 P3H4 ACLY PPIC CALU ID4 SRPRB FBLN1 ZNF331 CREB3L2 STIM1 TUBA3E ADRA2C
P3H3 MYCL IRS2 NUCB1 SUMF2 SSR4 P4HA2 HSP90B1 BSCL2 SLC2A8 NR4A2 PODNL1 LANCL2 NUCB2 SAT1 ALG2 ERP44 PROK1 ENPP1 NNMT CSF3R GLA FAM167A COL4A5 TSC22D3
SEMA3B LPA MYC TCEAL3 PLPP3 ERMP1 RIMBP3B PCYOX1 ALOX5AP ERO1A C1orf21 ADAMTS15 SPATS2L PRDX4 APOB ARSG TBC1D2B MCFD2 OAT LRPAP1 SULF2 COL15A1 TMEM150A ADCY3 LMO4
KLF15 TNFAIP3 SH3D19 TFPI NTRK1 FOXO1 CDC25B SIDT2 CEND1 SIK2 DERL1 MFSD2A CMIP EEF2K F3 ERBIN ADAMTS1 ZBTB16 TXN ARHGEF19 GLT8D1 PTPRU GFPT1 RASL11B TIMP3
MMP19 OMD JUN ZNF503 APOD ABHD5 LAYN FKBP5 TCEAL1 ADAM15 COG6 XBP1 COL4A6 PDE4A PDIA5 RPN2 MEIS1 CD226 FNDC3A SPTSSA MCUR1 CEP126 CGA HDAC4 CHST7
CRISPLD2 PC GOLM1 PDIA6 MAOA RHOU PIK3R1 P4HB RAMP1 WNT16 TMT1A RHOB TMEM179B HS6ST1 FSTL3 ITPR1 SCAP GFPT2 SETD7 COL5A1 PRPS2 VTN HLA-E ABCC9 RHBDD3
IGFBP4 PPP2R1B LYPD6 PLBD1 RELL1 SLC24A3 B4GALT1 GPX3 FHIP1A CREG1 FRMPD4 ROR2 TWIST2 IL1R1 PDE4D PDCD4 SLC19A2 WHRN PER1 SCARA5 CDON MAMLD1 HIF1A P4HA3 TMEM37

Down-regulated or lower (250):
CCNB1 EGR2 CCN1 CEMIP HTR2B ANLN ABL2 CCN2 SGIP1 ACTR3 TNS3 FGF9 ZNF217 EGR1 F2R PCNA DYRK2 ITPRID2 PGPEP1 AK5 PPP1R3C TUBA1B LINC03124 GLS PRR11
OXR1 FRY PLS3 ZBTB46 IRAG1 HDAC5 GBP4 RPSAP52 TROAP MYBL2 ASAP1 MACF1 TNFSF18 NREP PLK1 ARL15 NEK6 MB21D2 FMN2 SACS RUNX2 KRT19 BHLHE41 SLIT2 AFAP1L2
E2F7 RAD54L SPRED2 FMNL3 FZD7 NOTCH1 DRAM1 RARB PEA15 FHOD1 EVA1A KNL1 ITGA4 IRF2BPL GRIK2 ADGRB2 NFE2L3 SIPA1L1 ZNF436 S1PR1 IQGAP2 CYTH3 MYO1B INSYN2B FER
EPB41 FHL3 FAM43A BUB1B POU2F2 UHRF1 RGMB PCDH18 HMGA2 LRIG3 MCM5 NUDT4 ADRA2A CCND1 DENND2B CARD10 F2RL2 NRIP1 RAP2B SSBP4 SDC1 CENPU TRIM59 DAB2 TRERF1
FRMD4A ARHGAP18 NMT2 MAP3K7CL TSPAN6 ITGA6 NR2F1 MSANTD3 ARHGAP19 COL13A1 POSTN PRC1 FGF5 TCF4 STARD4 IFIT2 ARHGAP11A SH3BGRL3 ZNF703 ARMC9 NEXN CALHM5 NHERF2 CDHR3 LMO7
ASPM PTPRJ PTPRK FOXM1 SHCBP1 KIFC1 EZH2 LBH TNIK STX6 RASGRF2 VAT1L SH2B3 SLC38A2 BMERB1 ETV6 SERPINB7 ARNT2 CCNA2 TNFRSF12A TNFRSF21 GAB1 SKA3 C1orf198 CSRP2
EPHA5 RUSC2 DDAH1 SYDE2 FGD4 COL8A1 DSE SPRED1 ADM TRAK1 ANK2 PALM2AKAP2 SKIL SYTL5 PCNX2 THBS1 CBLN2 DISC1 CLDN11 MCM7 MTSS1 MMP11 FMNL2 DTL WLS
MYO10 FOSL1 KIF23 BMF TENT5C AC008522.1 CPA4 MYLK ETV1 KIF20A HOXB3 ATP8B1 ZNF618 RHOBTB1 TYMS PALLD MELK SLC7A14 IL34 PRELP PIP4K2A ZNF469 ZNF367 ELK3 EIF5A2
NCKAP5 DIAPH3 TK1 PDE5A PLEKHA4 GNPTAB WEE1 ENC1 ARHGAP25 STK17A YWHAH HIC1 GPR137C TUBA1A BBC3 AJUBA AMPD3 DIO2 HS6ST3 GTSE1 GRAMD2B LFNG BAHCC1 ZFAND5 LPIN2
TNFRSF19 HIVEP1 ANXA1 CHRM3 MYO1D DPYSL3 ANXA11 ETS1 OSBPL3 EBF3 HMGA1 EGR3 CEP78 PIMREG FBXO34 MYL12A SEPTIN9 FJX1 LMNA PPFIBP2 DACH1 USP49 CERKL SYNJ2 RTKN2
